Altering lipid novel levels loci, PMC5709146 (Table1)
Homo sapiens, Enrichr library Table Mining of CRISPR Studies

Study: PMC5709146
Set type: hits from tables of published CRISPR screens

Genes (35):
ARHGEF15, CYP4V2, SERPINA1, NSD1, TMPRSS11E, ZNF574, PRKRA, PLCB3, ANKS3, JAK2, FNIP1, TBC1D8, SEC16A, MPV17L2, WHRN, SLC25A30, TSPYL6, HDHD5, FGB, PCK1, ACP1, EFNA1, CASP8, BAHD1, PEMT,
VTN, PNLIPRP2, FGFR4, TMED6, RAB21, FAM24B, DHX58, IGHMBP2, A1CF, CDC25A
